# GPR111 knockdown 96h HT29

Organism: Homo sapiens
Source: Enrichr library L1000 Kinase and GPCR Perturbations
Set type: genes differentially expressed after knockdown, knockout, mutation or overexpression of the named gene
Resource: https://clue.io/

Up-regulated or higher (300):
ABCA2, ACAD10, ACTA2, AFF3, AIP, AKAP11, ALK, ANAPC2, AP4E1, APBA3, APOBEC1, AQR, ARK2N, ARMCX4, ARSD, ASCL2, ASIC3, ASPHD1, BAGE, BAX, BAZ2B, BMS1, BTNL3, BTRC, BUD31,
C14orf93, CATSPERB, CBLB, CCNA1, CCS, CCSER2, CCT8, CD14, CDKN2B, CEACAM4, CEBPG, CEP152, CFAP410, CHAT, CHMP2A, CMKLR1, CMKLR2, CNOT4, CNTLN, CNTNAP2, CNTNAP3B, COG5, COL19A1, COL3A1, COPZ1,
CPM, CRADD, CROCC, CRYBA4, CRYGB, CRYZL1, CT62, CTF1, CTIF, CTSZ, CUEDC2, DAD1, DBH, DCUN1D2, DDX28, DDX4, DENND4C, DHDDS, DLG4, DNAJC4, DNM3, DRAP1, DUX4L8, ECPAS, EDEM2,
EFR3B, EFS, EHBP1L1, ELOC, EMILIN1, EPB41L4A, EPS8L3, ERC1, ESRRA, EXOSC5, F2, FAM53B, FBXO24, FGF12, FHL3, FMO6P, FOXD3, FPR1, FUT2, GABRG3, GADD45G, GALK2, GARNL3, GCC1, GCDH,
GDF2, GFER, GLRA2, GLRX3, GMPPA, GNAI1, GOLGA6A, GPBP1L1, GRIA2, H2BC11, H2BC7, H4C8, HAND2-AS1, HDAC11, HLA-A, HLCS, HNRNPUL1, HOXA5, HOXA6, HP1BP3, HS3ST3B1, HYMAI, IBA57, IDS, IFI35,
IFNA2, IGF2R, IGSF9B, IL21, IL6R, INHA, INO80D, KBTBD11, KCND1, KCNIP2, KCNMA1, KIAA1549L, KIFC3, KLF7, KRT2, KRT35, LAPTM4A, LENEP, LGSN, LIF, LINC01711, LINC02249, LIPE, LMX1B, LOC145678,
LORICRIN, LRRC8D, MAP2K2, MAP2K5, MAP3K13, MAPKAPK5-AS1, MAX, MCM3AP, MGAT5, MKLN1, MLLT10, MNDA, MOCS3, MROH7, MROH9, MRPS12, MSRA, MTMR8, MTNR1A, MTSS2, MUC7, MYBPC3, MYL7, NABP2, NDUFV1,
NOX3, NPDC1, NPY6RP, NRTN, NUP133, OR5I1, OR7A17, P4HB, PAGE1, PAPPA2, PBX2, PCDHA3, PDCD1, PDK2, PDZRN4, PHF20L1, PHF24, PIN1, PKIG, PLA2G2E, PLA2G5, PLEKHH3, PNKP, POLR2J4, POU2F1,
PPARD, PPFIBP2, PRDM13, PRDM8, PRG4, PRKAG2, PRKAR1B, PSG9, PSMB1, PTPN12, PTRH2, R3HDM4, RAB40B, RAB6A, RAC1, RASGRF1, RCVRN, REG1CP, REN, RFC1, RGS12, RNF216, RNF39, RNF6, RPAP1,
RPL13, RRP8, RTL8C, SDHD, SEC24D, SEMA4F, SEMA4G, SERINC1, SF3A2, SIGLEC8, SIL1, SIRT3, SLC18A3, SLC26A2, SLC31A2, SLC38A12, SLC9D1, SMARCD1, SMG6, SMOX, SNRNP200, SNTG2, SP100, SP110, SP140L,
SSX7, STMN4, STXBP5L, SUSD6, SYN3, TAF12, TAOK3, TBX10, TECPR2, TET3, TF, TIMM17A, TLR1, TLR6, TMBIM1, TMPRSS11D, TNKS, TONSL, TPD52L2, TRAF2, TRBC2, TRIM5, TRIP11, TTLL1, UBE2A,
UFM1, ULK4, USP29, UTP14A, VILL, VPS13D, VPS33A, VRK3, VWA1, WHR1, WNT16, YIF1B, YJU2, ZBTB39, ZBTB48, ZBTB7B, ZBTB7C, ZNF211, ZNF212, ZNF343, ZNF426, ZNF460, ZNF473, ZNF814, ZSCAN2

Down-regulated or lower (300):
ACAT1, INSL6, BCAP29, XPNPEP1, ACKR5, PNP, MADCAM1, CYP19A1, APOBEC3B, NAA38, GFOD2, CELF1, MCAM, FRAS1, HDAC7, RHPN1-AS1, SHPK, CTAGE9, EHMT2, PPM1A, NASP, SIRT5, SLC25A20, PIH1D1, SLC5A7,
KIF11, TAAR3P, RAD54L, ADGRA2, CCL5, ADI1, NEIL3, ZIC4, ACACB, BCO1, SPACA1, DRD2, LY6G6E, UBB, KCNA3, IFNA6, CEMP1, ARMC8, PPM1G, PRPH2, TRPM3, CDC25B, PCDHGC3, MIS12, GSAP,
CKAP2, BTG4, PRPF38B, LOC729799, RNF40, MAIP1, FAM182B, OGDH, REL, LOC100507630, NLGN4Y, PSMC3IP, RAB3IL1, CLN6, BRS3, PPT1, SPECC1L, TMEM223, GRN, RC3H2, CIT, VN1R1, LXN, ANKRD55, NACA2,
SUCLG1, LAS1L, CYP4A11, CCDC82, PCDHB1, TASL, INPP5E, PTPRN, INTS3, ERBB3, SLC4A7, EDDM3A, POU6F1, SOX5, PPP1R7, ADAM7, PBOV1, RAD51D, PPP2R3B, SEMA6B, ICA1, SKIC3, KIF25, MLXIPL, GPR32,
AP4S1, TBX1, KIF2A, RIBC2, CFAP74, TRIM52, GSTK1, ATG7, HLA-DOA, NSDHL, ST20, SYNGR1, TTLL5, ZNF22, ZNF821, NELL1, ITGA3, PSMA2, PRAMEF11, ZNF384, RMI1, TARDBP, CRLF2, RFXAP, LPIN1,
GATB, ENOX2, SIGLEC5, E2F1, BIRC7, RPS15A, RPS28, DTX2, KRR1, MBD4, NDUFC2, MIF, LDHC, SDK2, PHIP, TRGV5, NR2F6, SCN11A, KRCC1, ATP6V0D1, EEF1B2, OTUD7B, RECQL5, PKDREJ, FAM120C,
EXTL2, NUSAP1, TEX10, LOC100507284, OR52A1, ZCCHC8, SPC25, TRPA1, FGF6, IKBKE, SCIN, LMNB1, RPL7A, RNASEH2B, ADRA1A, NBPF10, TGFBRAP1, ZMYM4, HUNK, CD83, ITGAM, IKZF2, PPP2R1B, TEDC2, ZNF79,
FN3KRP, USP10, RGS17, FRS3, RIOK3, USP49, SLC4A1AP, HERC3, RPAIN, GNAQ, TRMT2B, CEMIP2, IDH1, CCHCR1, FASLG, MAOA, SENP5, KPNA1, HLA-DMB, USP34, ACSM3, PPY2P, PIWIL2, GSDMB, CRISP1,
LARP1, ITGB5, TFEB, WBP11, ASIP, PIAS3, RPGRIP1, RSU1, PATZ1, ST3GAL2, GPN1, USP33, AMT, AVPR2, RPL9, SF3B1, TBR1, SEC14L4, HECW1, H2AC15, KIAA0087, ODAD2, MBOAT7, PLAC1, PDC,
CUTA, POPDC2, GEMIN8, PDGFB, KIFC1, RS1, OIP5, SUGP2, ANKRD36BP2, OGFOD3, FGF8, PVT1, ACAT2, RMND5B, DRC4, PKD2L1, HIP1R, MTMR1, KLF8, GPC4, CDK5R2, RPS3A, IMPG2, CRYBA2, BAD,
EIF5, MRPL22, DCLRE1B, RPS10, HP, ARL2BP, SEPTIN6, H2AX, KMT2A, POLD3, BORCS8, SLITRK2, PILRA, CDKN2A-AS1, IRF4, HNF1A, DELE1, ENDOU, NFKB2, ZKSCAN7, EPHA1, TRAF6, HNRNPH3, NCBP3, NME7,
RPL32, TSSK1B, LLGL1, BFSP1, DPF3, LOC100287590, XRCC3, SMC1A, OXCT1, UBE3B, PRR34, NEURL1, SHOX, SLC25A17, S100PBP, NDUFA6, GSTT4, SPAG11B, MPC2, GLP1R, PEX14, OR7E47P, TIMM8A, PRKACB, FANCL
